# SNRK

Organism: Homo sapiens
Source: Harmonizome dataset LINCS L1000 CMAP CRISPR Knockout Consensus Signatures
Set type: gene perturbation
Association: gene-gene associations by differential expression of gene A following perturbation of gene B
Measurement: gene expression by L1000 assay

SNF related kinase. SNRK is a member of the sucrose nonfermenting (SNF)-related kinase family of serine/threonine kinases (Kertesz et al., 2002 [PubMed 12234663]).[supplied by OMIM, Apr 2009] (NCBI Entrez Gene Database, 54861)

Increased expression (250):
TXNDC9, SERPINF1, LSM5, PRDX2, GNAS, F13A1, PFDN4, AKR1C2, AKR1C1, AKR1C3, SLC19A2, CXCL14, SLC30A1, GRB14, MAFB, C4BPA, FBLN1, HOXD1, NIBAN1, IGF1, TGFBI, PLIN2, PLA2G2A, MS4A6A, MIR22HG,
CPVL, CHN2, RTN2, RAD23B, SLC20A1, CST3, CILP, RNASE1, COXFA4, SNRPG, ADGRF5, MFAP5, YTHDF1, LMO2, SEMA4C, CDC20, SLIT2, PPP2R3C, DSE, NMU, NR2F2, ZBTB18, TCN1, TPRKB, PID1,
MT1E, XIC, MBOAT7, CYP2B6, HHEX, SMPDL3A, ATP5F1E, ANPEP, IFI30, SMC1A, ATP5MG, TIMM9, FASTKD3, TIMM8B, CD302, SERPINA1, CLGN, EIF5B, GSTT1, CTNNAL1, IL1R1, CD163, CHRDL1, PDGFC, COX7B,
RWDD1, CP, COBLL1, SFTPB, ST18, TPPP3, MCOLN1, CCNE2, FCER1A, MFAP4, TPD52L1, FRY, STAM, RBPMS, LIMS1, NPY1R, PHACTR2, FAM13A, CCDC86, CCP110, PUDP, TGM2, SC5D, CRIP2, UQCRQ,
SAP30, SKP2, HSPA14, SNX7, NPTX1, SERPING1, GRN, COMMD8, PLN, PDE1A, THBD, CTSH, FRZB, TENT5A, GABRE, G0S2, PLTP, MZT2A, TMEM70, BAG2, DDAH1, PLBD1, CDCA4, DEPTOR, TFPI,
LIPT1, DST, GGCX, NMNAT2, CD55, CISH, RPS27L, CLEC3B, TMED5, STARD13, MAP4K4, CD209, REV1, TMT1A, NINJ2, FUT8, SELENOP, KRT10, RAB20, NDUFB3, SFTPC, EPS8, RTL8C, AIF1, ATP5MJ,
TTR, SLC24A3, ALOX5, OXA1L, SEC11A, FPR1, BCL6, ANXA4, LPAR6, C4BPB, SPTSSA, CDCP1, HMGN3, MEST, C2CD2, TBL1X, PCP4, HS2ST1, CMAHP, LYRM1, POLR2D, SNRNP27, TMEM258, GNG10, UXT,
SMAD7, TACC3, KCNK1, UQCR11, ABCA8, C1D, PPIF, UTP11, MCUR1, PCSK6, LST1, HGF, KRT8, SHROOM2, CRHBP, SLC43A3, LMO3, GNA11, NEAT1, NACC2, PSMA7, GANAB, HEXIM1, FKBP1B, NPTX2,
COPS7A, POLE2, COX5B, RRP15, TLE1, PPP1R3C, ADCY9, SELENBP1, LOC283683, RGS16, LAMA5, TMEM126B, MECOM, RPL36, UCP2, MAPK6, HMGB3, SLC37A4, THSD7A, ERGIC3, ACD, ABCB6, RGS2, PDPK1, UNC50,
CPD, SOWAHC, DPT, CCL13, SLC29A1, BLTP2, S100A4, ALG5, PQBP1, PXDC1, TRIM24, STEAP3, SRPRA, CHMP4A, MCFD2, EVI2A, GCHFR, CYP1B1, SLC10A3, TBC1D9B, PRKAG2, RNPS1, CLPX, PTK2, ASPN

Decreased expression (249):
ADD3, RPS4Y1, EIF1AY, RCAN1, NTRK2, PBX3, RGCC, PSMB8, ID3, AUTS2, G3BP1, KDM5D, RAB11FIP1, PRKCA, BAMBI, KRT14, NEBL, ALDH5A1, DLD, KRT81, PSMB9, PHLDA1, S100A7, DIPK1A, PRKAR2B,
SLC4A4, NEDD9, KLK5, ID4, SPARC, CDH1, AZGP1, MYB, PAPSS2, DSP, SIRT3, DDX3Y, RAB25, ERAP2, SPOCK2, CRCT1, PDE4B, NT5E, KRT13, CTNNB1, PRUNE2, KLF6, VIM, GPM6B, BHLHE41,
BEX1, PGGHG, MMP7, IGLL1, GABRP, IFIH1, AZIN1, ACTA2, RARRES1, BCL2A1, FAM107A, UCHL1, NPIPB3, ADA, CXCL5, ISG20, PTPRN2, PRAME, KRT5, BPGM, COG5, GSDMB, MREG, USP18, AOC1,
USP9Y, RUBCNL, MEN1, ADAM10, TNFAIP3, IVNS1ABP, CX3CL1, TUBA1A, SPRR3, CST7, UBE2L6, ABLIM1, FXYD3, PUF60, PNMA2, MMP12, RBM34, PALLD, VNN1, EMP1, SEL1L3, CEMIP, SNAP25, CXCL3, PODXL,
CCL5, RHOC, HIP1, PTPRZ1, ATF3, TM4SF1, IL2RG, CEACAM5, CLIP2, CSRP2, ENOPH1, TMEM255A, CDK14, CD59, PRTN3, MYO6, XPNPEP1, B4GALT4, GJA1, ZKSCAN1, ERAP1, SRGN, CXADR, NRN1, COL1A2,
SRPK2, CLDN8, CASD1, SERPINB2, PARP8, HERC6, FCGBP, BBOX1, FERMT1, GNPTAB, PJA2, AZU1, BTN3A1, TPM2, HSP90B2P, GALNT10, SPRED2, CRYBG1, CHIT1, RELB, MID1, PTHLH, CAMK2N1, POSTN, LRRN3,
LEFTY1, H1-10, OCRL, SELE, YWHAZ, PLPP3, SLC1A1, MVP, GBP1, CEACAM1, STK10, CLIC3, KRT6A, SPRR1B, PTPRA, RHCG, P2RX4, TAOK3, BICD1, RFNG, MSMO1, CLU, CDH17, MTA1, COG7,
TDRD7, LRP4, MDK, GPM6A, GUCY2C, TARP, TM7SF3, LCK, OPHN1, MME, CALB1, KRT16, EDN1, FGFR4, C2CD5, MXI1, LY6D, ZFP36, ANGPT2, HNRNPAB, KRT15, SV2A, FLI1, CSTA, NDRG1,
ECM1, GSDME, ESRP1, KRT23, AEBP1, CD9, CHST11, LPXN, NOVA1, PIP, SYBU, TCEAL2, BTN3A2, NQO1, ALDH6A1, POLR2J, LCN2, MAP7, H2BC5, PEG3, CLDN7, EPS8L1, WEE1, PCYOX1, S100A14,
CCN2, RASSF2, ACOX1, CRABP2, TTTY15, EPHA1, AKR7A2, SLAMF7, SAMD9, TRIM16, ALOX5AP, IGFBP2, GPR137B, OGA, KLK6, KLF2, H2AC6, DKK3, IRF1, MCL1, LINC00623, UBE2J1, PMP2, QRSL1

Link: https://ncbi.nlm.nih.gov/gene/54861
